Organism: Homo sapiens
Source: CM4AI KOLF21J CRISPRi Gene Perturbation Atlas, Harmonizome

Up-regulated genes (207):
LGALS2, ISL2, CNTNAP3B, MYCBPAP, TRH, GRIN3A, APOBEC3C, TTC17, MAFA, UBA5, P2RY11, IFNE, IL9R, PNLIPRP1, MTFR1, TRPM8, KRT86, ZCCHC12, C6orf118, HYAL3, SPOCK2, SPI1, MLF1, ADAM20, SLC25A45,
PNMA6E, HTD2, POU4F3, DCST2, ATG13, PEAK3, CHIT1, HES7, CRHBP, TREML1, AMPD1, GAGE10, BCAS1, SKIDA1, TMIGD2, BTK, CRYBA1, GIPC3, CORO6, ZNF722, CD160, AGTR1, PARPBP, CXCR2, MDFIC2,
DRC8, SLC6A18, ABCB11, NSG2, CXCR4, PARP3, PLSCR3, ASGR2, OSCAR, SLX1B, IMPG1, ATP10B, TGM3, CHRNG, ETV7, CRX, CLEC4C, RPTN, H1-8, HLF, UNC93A, PARP1, MMP19, MEP1B, DPPA4,
TSKS, RNASE6, OXGR1, CDIP1, CATSPER4, CARNS1, PCDHA4, OLIG1, SPATA25, CLDN16, APOC4, WFDC6, KLK14, REC114, ANO3, ADAT3, CCL15, FRRS1, MYLK, AKR1B15, HNF1B, SYNGR4, CD300E, PDE6A, SYCP2,
MS4A15, MSANTD1, LIX1, APOL5, MTURN, POGLUT1, PLA2G12B, PIWIL1, HNRNPA1, ERICH6B, SPATA46, TMEM31, PPP1R14A, PTGIS, CBY2, BTBD16, NT5C1B, EFCAB12, CD200R1, SLC35B3, REELD1, CAPN13, FUT6, MAG, OR10G3,
ERCC5, CFAP57, ITGB7, CPLANE2, ATP2A2, FGGY, THEMIS, TMEM176A, ARX, COL4A4, LOC114841035, SPMIP9, FPR1, BBOF1, APC, CEP20, PHLDB2, CEACAM16, C1orf232, MOG, PTPN7, SPTBN5, ANKRD30A, ARHGEF26, LAMB3,
CD27, GJC2, P2RY2, KCTD14, BSX, CACNG1, ADAMTSL5, SPMIP10, POU2AF1, CST4, SDR9C7, TAF7L, RAD51C, SERPINB8, GRWD1, RHNO1, KLK6, AWAT1, SLC36A2, CCDC27, POU3F2, ALG1L2, CIBAR2, KCNS1, GSG1L,
MYH6, DLK2, TLE6, PRR20G, DNHD1, TMA7B, C3orf49, RAB36, GBP3, NR0B1, RNF8, TGM1, H3-7, SPATA31H1, ZC3H12D, WFDC10A, WBP2NL, SLC9A2, FBXO31, CASTOR2, SLK, MS4A6E, CMTM6, SLC26A9, OR52K1,
MAGEA6, OPRL1, NTN5, OR56B4, C9orf43, CXCR5, RAD51AP2

Silenced gene: DNMT3A
